CB-37-NM86_0.01uM
Homo sapiens, Harmonizome dataset NIBR DRUG-seq U2OS MoA Box Gene Expression Profiles

Dose=0.01uM, (4-Hydroxypiperidin-1-yl)(5-(1-methyl-5-(trifluoromethyl)-1H-pyrazol-3-yl)thiophen-2-yl)methanone, Novel and Selective Monoamine Oxidase B Inhibitors targeting MAOB (Novartis, 23628097)

Link: https://pubchem.ncbi.nlm.nih.gov/compound/23628097
Set type: drug perturbation
Association: gene-drug perturbation associations by differential expression of gene following drug perturbation
Measurement: gene expression by RNA-seq

Increased expression (1):
- TMEM258 (transmembrane protein 258)
